Oleic acid_SW1417
Homo sapiens, Harmonizome dataset Tahoe Therapeutics Tahoe 100M Perturbation Atlas

Oleic acid perturbation in SW1417 cell line (Tahoe Therapeutics)

Set type: drug perturbation
Association: gene-drug perturbation associations by differential expression of gene following drug perturbation
Measurement: gene expression by RNA-seq

Increased expression (100):
- DCBLD2 (discoidin, CUB and LCCL domain containing 2)
- NCEH1 (neutral cholesterol ester hydrolase 1)
- BCL2L1 (BCL2 like 1)
- NFAT5 (nuclear factor of activated T cells 5)
- PTPRN2 (protein tyrosine phosphatase receptor type N2)
- MAML2 (mastermind like transcriptional coactivator 2)
- AGAP1 (ArfGAP with GTPase domain, ankyrin repeat and PH domain 1)
- NEBL (nebulette)
- MYO1E (myosin IE)
- CEMIP (cell migration inducing hyaluronidase 1)
- VCL (vinculin)
- FNDC3B (fibronectin type III domain containing 3B)
- FAT1 (FAT atypical cadherin 1)
- EHBP1 (EH domain binding protein 1)
- KRT18 (keratin 18)
- PMEPA1 (prostate transmembrane protein, androgen induced 1)
- SMURF2 (SMAD specific E3 ubiquitin protein ligase 2)
- ABTB2 (ankyrin repeat and BTB domain containing 2)
- MGAT5 (alpha-1,6-mannosylglycoprotein 6-beta-N-acetylglucosaminyltransferase)
- IMMP2L (inner mitochondrial membrane peptidase subunit 2)
- ROCK2 (Rho associated coiled-coil containing protein kinase 2)
- SAMD4A (sterile alpha motif domain containing 4A)
- OSBPL10 (oxysterol binding protein like 10)
- SDK1 (sidekick cell adhesion molecule 1)
- SLC12A2 (solute carrier family 12 member 2)
- ZBTB20 (zinc finger and BTB domain containing 20)
- SLC2A1 (solute carrier family 2 member 1)
- TNFRSF21 (TNF receptor superfamily member 21)
- SMAD3 (SMAD family member 3)
- ZSWIM6 (zinc finger SWIM-type containing 6)
- PCSK5 (proprotein convertase subtilisin/kexin type 5)
- SLC20A2 (solute carrier family 20 member 2)
- PLEC (plectin)
- CTNNA1 (catenin alpha 1)
- HIVEP2 (HIVEP zinc finger 2)
- LPP (LIM domain containing preferred translocation partner in lipoma)
- MACC1 (MET transcriptional regulator MACC1)
- YAP1 (Yes1 associated transcriptional regulator)
- GMDS (GDP-mannose 4,6-dehydratase)
- EEF2 (eukaryotic translation elongation factor 2)
- PTPRK (protein tyrosine phosphatase receptor type K)
- CDC42BPA (CDC42 binding protein kinase alpha)
- GOLGB1 (golgin B1)
- EXT1 (exostosin glycosyltransferase 1)
- ASAP1 (ArfGAP with SH3 domain, ankyrin repeat and PH domain 1)
- ARHGAP26 (Rho GTPase activating protein 26)
- DSCAM (DS cell adhesion molecule)
- SPTBN1 (spectrin beta, non-erythrocytic 1)
- TJP1 (tight junction protein 1)
- APLP2 (amyloid beta precursor like protein 2)
- ZBTB38 (zinc finger and BTB domain containing 38)
- ADAM19 (ADAM metallopeptidase domain 19)
- CDK13 (cyclin dependent kinase 13)
- MAN1A1 (mannosidase alpha class 1A member 1)
- CTBP2 (C-terminal binding protein 2)
- STAT1 (signal transducer and activator of transcription 1)
- EXOC4 (exocyst complex component 4)
- MYOF (myoferlin)
- CADPS (calcium dependent secretion activator)
- DSPP (dentin sialophosphoprotein)
- SVIL (supervillin)
- RALY (RALY heterogeneous nuclear ribonucleoprotein)
- UBE2H (ubiquitin conjugating enzyme E2 H)
- MYH9 (myosin heavy chain 9)
- EGFR (epidermal growth factor receptor)
- PCLO (piccolo presynaptic cytomatrix protein)
- CTNNA2 (catenin alpha 2)
- CUX1 (cut like homeobox 1)
- AHNAK (AHNAK nucleoprotein)
- FLNA (filamin A)
- ETV6 (ETS variant transcription factor 6)
- FTH1 (ferritin heavy chain 1)
- KCNH8 (potassium voltage-gated channel subfamily H member 8)
- NEDD4L (NEDD4 like E3 ubiquitin protein ligase)
- NKD1 (NKD inhibitor of Wnt signaling pathway 1)
- WWC1 (WW and C2 domain containing 1)
- TBC1D8 (TBC1 domain family member 8)
- PATJ (PATJ crumbs cell polarity complex component)
- INTS6 (integrator complex subunit 6)
- TEAD1 (TEA domain transcription factor 1)
- EPB41L1 (erythrocyte membrane protein band 4.1 like 1)
- EZR (ezrin)
- STT3B (STT3 oligosaccharyltransferase complex catalytic subunit B)
- PDLIM5 (PDZ and LIM domain 5)
- HUWE1 (HECT, UBA and WWE domain containing E3 ubiquitin protein ligase 1)
- LIMS1 (LIM zinc finger domain containing 1)
- PPP1R15A (protein phosphatase 1 regulatory subunit 15A)
- SNTB1 (syntrophin beta 1)
- TRIM2 (tripartite motif containing 2)
- DOCK4 (dedicator of cytokinesis 4)
- PPARD (peroxisome proliferator activated receptor delta)
- MYH14 (myosin heavy chain 14)
- SPTAN1 (spectrin alpha, non-erythrocytic 1)
- UBAP2 (ubiquitin associated protein 2)
- RAPGEF2 (Rap guanine nucleotide exchange factor 2)
- HSP90AB1 (heat shock protein 90 alpha family class B member 1)
- ITGA6 (integrin subunit alpha 6)
- USP34 (ubiquitin specific peptidase 34)
- TGFA (transforming growth factor alpha)
- SETX (senataxin)

Decreased expression (100):
FTL, PTMA, TMSB10, GAPDH, RPL35A, PABPC1, TPT1, RPS6, RPL23, LOC102724023, PPDPF, RPL12, RPLP2, GPRC5A, RPLP1, RPL28, RPS21, CST3, GSTP1, GARS1, RPS3, EIF1, USP3, B2M, S100A10,
RPS13, CTNNB1, RPS25, RAD21, RPL37A, RPL31, RPS19, PSMA7, ELF3, HSPA5, RPL8, NAMPT, RPS5, RPL19, RPL32, RPS24, ZNF292, SEPTIN7, MATR3, GOLGA4, RBM39, RPL36, RPS8, ATP5F1E, S100A6,
SLC25A36, ARL6IP1, RPS11, S100A9, RBM25, WSB1, RNF145, RPS12, RPS29, TAF1D, SLC20A1, RPS15, RPL36A, RPL26, RPS16, TRA2A, KMT2E, RAB1A, UBE2C, UGCG, RPL18, RPS27A, PERP, CCNL1, H3-3B,
RPL34, NUCKS1, ERO1A, MYL12B, EPCAM, UBC, RPLP0, SLC25A5, FOSL1, RPL37, PDIA3, CHCHD2, FMR1, YWHAB, CAPZA2, RPS14, RPL27A, UBE2B, RNF149, RIOK3, RTN4, RACK1, GNAS, PLAUR, ADAM17
